Organism: Mus musculus
Source: Enrichr library Aging Perturbations from GEO
Set type: genes differentially expressed between older and younger samples
Resource: http://www.ncbi.nlm.nih.gov/geo/

Up-regulated or higher (283):
1700023H06Rik 2300010F08Rik 2610005L07Rik 2900017F05Rik 2900052N01Rik 2900057H02Rik 4122401K19Rik 4632415L05Rik 4930412C18Rik 4930579G24Rik 5330423I11Rik 6720407P12Rik 6820431F20Rik 9330159M07Rik 9530056K15Rik 9530057J20Rik A2m A330076H08Rik A430108E01RIK Abhd18 Acot1 Adgrf5 Adgrl4 AF251705 Agt
Ahnak2 Akr1e1 Alas2 Aldh1a1 Amy1 Ankrd13a Anln Anxa1 Anxa3 Apoc1 Apod Apol11b Arhgap6 Arsj AU020206 AU042950 AW112010 AW556556 B230213L16Rik B230303A05Rik B2m B930068K11Rik Baiap3 BC037032 Birc2
Brme1 Bst2 C030005K15Rik C1qa C1qc C1ql2 C4b C78692 C78760 Ca14 Cabp7 Calml4 Carns1 Cartpt Casp8 Cav1 Ccdc122 Ccl12 Cd48 Cd52 Cd74 Cda Cdc14b Chek2 Chrna6
Clec7a Cmtm7 Col16a1 Cp Cpeb1os1 Cradd Crym Ctla2a Ctsh Ctss Cxcl13 Cxcr4 Cyp4f14 Cyp4f15 D10Ertd761e D17H6S56E-5 D1Ertd564e Dcxr Ddc Ddit4 Dlk1 Dmp1 Dock10 Drd2 Dsn1
E330020D12Rik E330037M01Rik Ect2 Emilin2 Eml3 Epb41l4a Etnppl F13a1 Fam117a Fcgr3 Fggy Fgl2 Folh1 Folr1 Gabra5 Galnt12 Gbp2 Gbp3 Gbx2 Gdpd3 Gfap Glra1 GM19773 Gnb1 Gvin1
H2-Aa H2-D1 H2-DMb1 H2-K1 H2-L H2-T24 Hacd4 Hba-a2 Hbb-b1 Hbb-b2 Hddc2 Heph Hspa1b Id1 Ifi202b Ifi211 Ifi27l2a Ifi30 Ifit1 Ifngr1 Il13ra1 Itgb2 Itih3 Kctd9 Kif26b
Klf2 Lancl3 Lgals3 Lgals3bp Lhfpl3 Lilrb4a Lpar6 Ly6a Ly6c1 Lyz1 Lyz2 Mal Ebf3 Mela Mfsd2a Mgp Mndal Mns1 Mobp Mocs2 Mpeg1 Mrap2 Ms4a6b Msn Nde1
Neat1 Nnat Nr2f2 Nuf2 Oasl2 Ogn Olfm4 Omd Ovgp1 P2ry6 Paqr6 Parp9 Pbx3 Pcdhb7 Pcolce2 Pglyrp1 Pgm5 Phyhd1 Picalm Plac8 Plce1 Pld4 Plin4 Plscr2 Pmaip1
Ppp1r1a Prkcd Procr Prox1os Cap1 Psmb8 Psmb9 Ptgds Pgf Ptprc Pygl Rab37 Rbis Ret Retsat Rftn1 Rhoj Rimkla Rnase4 Rnaset2b S100a8 S100a9 Samd9l Scube2 Serpina3n
Serping1 Spp1 Shox2 Slc10a4-ps Slc18a2 Slc26a4 Slc35d3 Nat2 Slc6a13 Slc6a3 Slfnlnc Sncg Snhg26 Sox8 Spink8 Spon1 Srebf1 Srgn St18 St8sia6 Stk26 Sult1a1 Syngr2 Tafa4 Tal1
Tekt5 Tgtp1 Th Thbs3 Timp3 Tmem117 Tmem255a Tnnt1 Lcp1 Tppp3 Trav9d-3 Trim30a Trim30d Trpc5 Tsacc Ttyh2 Tyrobp Ugt1a10 Upp2 Vit Vmn2r29 Vwf Wfdc17 Xlr4c Zfhx3
Zfp146 Zfp229 Zfp458 Zfp503 Zfp600 Zfp704 Zfp772 Zfp871

Down-regulated or lower (313):
Met, Tmem181c-ps, Npy, Proca1, Ubiad1, LOC552902, Nab2, Dusp14, Frmd6, Fezf2, Nup107, Dio2, Rrp9, Pcdhb9, Ermardl1, Krt12, Nrgn, Prss12, Fat2, Hs3st2, Mef2c, Kctd16, Timm9, Fst, Dkkl1,
Zfp418, Myh3, Il34, Slc44a2, Col5a1, Kcnf1, Lamc2, Ccl27b, 6430537K16Rik, 4930429B21Rik, Rtn4rl2, Egr1, Wnt10a, 9530086O07Rik, Nrep, Arpp19, N4bp3, Bdnf, Gm16489, Mapk11, Cox7a1, Ccdc87, Gm9983, Dclk3, Shf,
Dlgap2, Prex1, H3c15, H3c14, Vip, Pnoc, 3110039M20Rik, 9630002A11Rik, Mboat4, H2-T13, GM10114, Slc35b2, Nxph2, Fam81a, Egr2, Numb, Gask1b, Tuba8, Mlip, H2-T23, Taf6l, Crhr1, Chrdl1, Lingo1, Cd34,
Arhgap25, Fhod3, Hecw2, Vgf, 2310058N22Rik, Rnf39, Ttc9b, Gpr3, Wnt2, Vxn, Fam43a, AY512938, Lrrc75a, Homer1, Sowahb, Map3k5, Sytl1, Mdfic2, Dubr, Ccn4, Bhlhe40, Gfra2, Fam20a, Lamp5, A930035D04Rik,
Rbp4, Morc4, LOC101056043, Tmem63c, Cabp1, Il17ra, Ier5l, Fam124a, Coch, Camkk2, Ephb6, Arpc2, Stac2, Crtam, Tmem178, Lrrk2, Exph5, C530014P21Rik, Olfm2, Neu2, Ocel1, Ankrd33b, Dnajb5, Crh, Gpr83,
Tceal7, LOC624295, Necab3, Ccl19, Gdpd5, Dlk2, Arhgap21, Grm3, Ipcef1, Shld1, D15Wsu126e, Sertad1, Zfp658, Hes1, Rita1, Kcnj4, C230098O21Rik, Ccl27al, Npas4, Mfge8, Fos, Cacng3, Gm12371, Cst6, Ccsap,
AI594671, Mia, Arhgap33, Arc, Agmat, Efhd2, 9330179D12Rik, Pak5, Gadd45a, Rgl1, St6gal2, Asphd1, Dlx6os1, LOC381765, Cnpy1, Dusp5, Scara3, Satb2, AI195381, Pamr1, Urb2, Nlk, Acta1, Afap1l1, Etv5,
Ngef, Inka2, Spata31f1b, H2bc18, Klf10, Rlbp1, Dusp6, Hspa1a, Gabra6, Tshz3, Cnmd, Nat8, Plekho1, Tbr1, Chrm3, Ppp1r17, BC030499, Myl4, Qrfpr, BB182297, Nwd1, Gm1976, Cckbr, 9130004J05Rik, Tmem198,
Cbln3, Tmem121b, Sema3a, Rnf25, Shank2, 1110002E22Rik, Prkab2, Crhbp, Gm10501, Serinc2, Dynlt1a, Adrb1, Unc13a, C85445, Zfp94, Mkx, Septin11, Fap, Gmnn, Abi3bp, Tnnc1, Ca8, Stard8, Enkur, Zng1,
Kcnh1, Gm21953, 1110046J04Rik, C330006P03Rik, Mpped1, Fabp7, Fxyd7, Rtn4r, Glo1, Hspb3, Stx1a, Kcnh5, Nr4a1, Gpr17, Ier5, Nfil3, Slc17a7, Slc2a5, AI414108, Ptgs2, Tmem181a, Disp3, Mest, AU019754, Adcyap1,
Rspo1, Mtcl1, Ninl, Galnt9, Sstr2, Egr3, Sgsm3, Pdzrn3, Rassf3, Mvd, Kcnt2, Pdcd5-ps, LOC553090, N28178, A730009E18Rik, Arhgap32, Srl, Drc5, Plxnd1, Rasgef1c, C230085N15Rik, Tle6, Fhl2, Ddit4l, Dlx1,
Kcnb1, Ephb3, Myl1, Zfp811, Slc47a1, Dazl, Slc13a5, Pcp2, Gm6756, 4930578G10Rik, Xlr3b, Phgdh, Garnl3, Fosb, Galc, Chn2, B430316J06Rik, Tmem132a, Kcnv1, Prss22, 9130024F11Rik, Zfp551, Dleu2, Epop, Nuak1,
Zfp764l1, Blnk, Cenpw, 0710001D07Rik, Rasl11b, Slc16a7, Tmem181b-ps, Zdhhc8, Dlx1as, Igfbp6, Cplx3, Cntn3, Sult2b1

Gene list: Mouse hippocampus 4 months vs 12 months GSE49699 aging:232
Study: GSE49699
